CPC010 HA1E 6H-BRD-K53423944-10.0
Homo sapiens, Enrichr library LINCS L1000 Chem Pert

Set type: genes differentially expressed after treatment with a drug or compound
Resource: https://clue.io/

Up-regulated or higher (76):
- ACO2 (aconitase 2)
- AGO2 (argonaute RISC catalytic component 2)
- AHCYL2 (adenosylhomocysteinase like 2)
- AK2 (adenylate kinase 2)
- ANKRA2 (ankyrin repeat family A member 2)
- APEH (acylaminoacyl-peptide hydrolase)
- ASAP2 (ArfGAP with SH3 domain, ankyrin repeat and PH domain 2)
- ATG3 (autophagy related 3)
- ATOSB (atos homolog B)
- BATF (basic leucine zipper ATF-like transcription factor)
- BCAR3 (BCAR3 adaptor protein, NSP family member)
- BMP3 (bone morphogenetic protein 3)
- C11orf71 (chromosome 11 open reading frame 71)
- C6orf62 (chromosome 6 open reading frame 62)
- CA12 (carbonic anhydrase 12)
- CACNA1C (calcium voltage-gated channel subunit alpha1 C)
- CACNA1I (calcium voltage-gated channel subunit alpha1 I)
- CASP1 (caspase 1)
- CBFA2T2 (CBFA2/RUNX1 partner transcriptional co-repressor 2)
- CCDC81 (coiled-coil domain containing 81)
- CCNC (cyclin C)
- CCND3 (cyclin D3)
- CD55 (CD55 molecule (Cromer blood group))
- CDC42 (cell division cycle 42)
- CEP104 (centrosomal protein 104)
- CHML (CHM like Rab escort protein)
- CIAO3 (cytosolic iron-sulfur assembly component 3)
- CXCL2 (C-X-C motif chemokine ligand 2)
- DKFZP434A062 (uncharacterized LOC26102)
- DSG2 (desmoglein 2)
- DTNA (dystrobrevin alpha)
- EGFR (epidermal growth factor receptor)
- HAVCR1 (hepatitis A virus cellular receptor 1)
- HLF (HLF transcription factor, PAR bZIP family member)
- HNRNPL (heterogeneous nuclear ribonucleoprotein L)
- HUNK (hormonally up-regulated Neu-associated kinase)
- IFT122 (intraflagellar transport 122)
- IL6ST (interleukin 6 cytokine family signal transducer)
- IQGAP1 (IQ motif containing GTPase activating protein 1)
- ITCH (itchy E3 ubiquitin protein ligase)
- ITGA2 (integrin subunit alpha 2)
- ITGA2B (integrin subunit alpha 2b)
- ITGA5 (integrin subunit alpha 5)
- ITGA6 (integrin subunit alpha 6)
- JMJD7 (jumonji domain containing 7)
- KARS1 (lysyl-tRNA synthetase 1)
- KDR (kinase insert domain receptor)
- KRIT1 (KRIT1 ankyrin repeat containing)
- LHCGR (luteinizing hormone/choriogonadotropin receptor)
- LOXL2 (lysyl oxidase like 2)
- MARS1 (methionyl-tRNA synthetase 1)
- MOG (myelin oligodendrocyte glycoprotein)
- MPIG6B (megakaryocyte and platelet inhibitory receptor G6b)
- NFE2L2 (NFE2 like bZIP transcription factor 2)
- NRF1 (nuclear respiratory factor 1)
- OGT (O-linked N-acetylglucosamine (GlcNAc) transferase)
- OR10J1 (olfactory receptor family 10 subfamily J member 1)
- P2RY13 (purinergic receptor P2Y13)
- PGGHG (protein-glucosylgalactosylhydroxylysine glucosidase)
- PNLIPRP2 (pancreatic lipase related protein 2 (gene/pseudogene))
- PPP2R5D (protein phosphatase 2 regulatory subunit B'delta)
- PRCP (prolylcarboxypeptidase)
- PRKCI (protein kinase C iota)
- PRPF18 (pre-mRNA processing factor 18)
- PTPRC (protein tyrosine phosphatase receptor type C)
- RAD50 (RAD50 double strand break repair protein)
- RNPS1 (RNA binding protein with serine rich domain 1)
- SHTN1 (shootin 1)
- SYNRG (synergin gamma)
- TAF4 (TATA-box binding protein associated factor 4)
- TBC1D1 (TBC1 domain family member 1)
- TMEM97 (transmembrane protein 97)
- WASHC3 (WASH complex subunit 3)
- WSB1 (WD repeat and SOCS box containing 1)
- XK (X-linked Kx blood group antigen, Kell and VPS13A binding protein)
- ZNF492 (zinc finger protein 492)

Down-regulated or lower (53):
- FPR3 (formyl peptide receptor 3)
- IDS (iduronate 2-sulfatase)
- SLITRK2 (SLIT and NTRK like family member 2)
- OSGIN1 (oxidative stress induced growth inhibitor 1)
- BAX (BCL2 associated X, apoptosis regulator)
- TFDP1 (transcription factor Dp-1)
- BMP15 (bone morphogenetic protein 15)
- TNFRSF4 (TNF receptor superfamily member 4)
- FASTKD2 (FASTK mitochondrial RNA regulator 2)
- GHRHR (growth hormone releasing hormone receptor)
- PLSCR4 (phospholipid scramblase 4)
- GART (phosphoribosylglycinamide formyltransferase, phosphoribosylglycinamide synthetase, phosphoribosylaminoimidazole synthetase)
- DTNB (dystrobrevin beta)
- DLX5 (distal-less homeobox 5)
- CDC45 (cell division cycle 45)
- RUVBL1 (RuvB like AAA ATPase 1)
- POLR2K (RNA polymerase II, I and III subunit K)
- ALG5 (ALG5 dolichyl-phosphate beta-glucosyltransferase)
- COG4 (component of oligomeric golgi complex 4)
- ZNF10 (zinc finger protein 10)
- RBM12B (RNA binding motif protein 12B)
- HGSNAT (heparan-alpha-glucosaminide N-acetyltransferase)
- KRT10 (keratin 10)
- DLG5 (discs large MAGUK scaffold protein 5)
- ADM (adrenomedullin)
- ASF1B (anti-silencing function 1B histone chaperone)
- PPP1R17 (protein phosphatase 1 regulatory subunit 17)
- CD28 (CD28 molecule)
- CASP3 (caspase 3)
- ABHD2 (abhydrolase domain containing 2, acylglycerol lipase)
- EGFR (epidermal growth factor receptor)
- BHMT (betaine--homocysteine S-methyltransferase)
- PTMA (prothymosin alpha)
- GET1 (guided entry of tail-anchored proteins factor 1)
- ACOX3 (acyl-CoA oxidase 3, pristanoyl)
- JADE2 (jade family PHD finger 2)
- DOK4 (docking protein 4)
- LHX1 (LIM homeobox 1)
- NR1I2 (nuclear receptor subfamily 1 group I member 2)
- SNHG20 (small nucleolar RNA host gene 20)
- BABAM2 (BRISC and BRCA1 A complex member 2)
- DR1 (down-regulator of transcription 1)
- FAM13A (family with sequence similarity 13 member A)
- CCNH (cyclin H)
- CALM1 (calmodulin 1)
- ACKR4 (atypical chemokine receptor 4)
- COQ8A (coenzyme Q8A)
- CCDC28A (coiled-coil domain containing 28A)
- AP1M2 (adaptor related protein complex 1 subunit mu 2)
- FSTL3 (follistatin like 3)
- PIK3R4 (phosphoinositide-3-kinase regulatory subunit 4)
- CEP83 (centrosomal protein 83)
- CEP135 (centrosomal protein 135)
